Organism: Homo sapiens
Source: Harmonizome dataset Tahoe Therapeutics Tahoe 100M Perturbation Atlas
Set type: drug perturbation
Association: gene-drug perturbation associations by differential expression of gene following drug perturbation
Measurement: gene expression by RNA-seq

Increased expression (100):
HSP90AB1, AREG, PABPC1, SLC2A3, ANXA1, HSPD1, SBNO1, CPOX, KIF5B, EEF2, CHD1, MATR3, CKAP5, ECT2, TOP2A, PPP2R2A, CCNL1, KLHL24, TMEM41B, BIRC6, EGLN1, ERRFI1, PSME4, YWHAE, EIF4A1,
COPA, KDM3A, PDK4, CXADR, CAMTA1, NPM1, THOC1, HSP90AA1, GGNBP2, TBK1, RB1CC1, VMP1, MYL6, HNRNPA1, OGA, THOC2, SREBF2, ENO1, P4HA1, ELP2, PTGES3, GPBP1, KDM2A, GARS1, NEK7,
PJA2, TNPO1, FAM162A, PUM2, MIS18BP1, EIF4B, MIER1, MKLN1, KMT2C, WDR45B, NCAPD2, GASK1B, TSNAX, EPHA6, USP53, CASC3, ARRDC3, RSL1D1, HNRNPR, SEC31A, ADAM17, PLK2, USP9X, SSRP1, VIM,
PNN, KMT2E, CSDE1, PTMA, PCBP2, PICALM, SF3B2, LUC7L3, RBPJ, EIF1, DNAJC5, OXR1, SUCO, FAM13B, DLGAP5, SET, EPRS1, SF3B1, TMED4, DDB2, NUP58, PTCD3, CRY1, PRPF8, LEMD3

Decreased expression (100):
NLGN1 SEMA3A PDE4D PCDH7 TMSB10 HMGA2 ROBO2 LRRTM4 ANKRD12 DPYD CELF2 RIMS2 SCD NHSL1 ERC1 IMMP2L GAPDH SEMA3C EHBP1 ZSWIM6 ZNF804A BIRC3 RASAL2 RABGAP1L PDGFC
ACTG1 TRIO ANKS1B TENM3 DST ERBB4 CUBN CMIP AGAP1 DCBLD2 YAP1 TBL1XR1 PCDH9 NABP1 PITPNC1 ZFAND3 MYL12B RAB7A DLC1 TFPI SLC38A2 EGR1 MSRB3 LRMDA NEBL
HMGA1 LRBA FNDC3B SERPINB2 LPP EXOC4 INTS6 RPLP1 MMP12 CEP112 AHNAK NEGR1 CUX1 L3MBTL4 VTI1A TPT1 EXOC6B HIVEP2 RPL35A RPL19 CNRIP1 THSD7A CCND1 SLC7A11 MACF1
RPS19 NRXN3 RERE EDARADD MARCHF4 JMJD1C ZNF638 UAP1 ITGB1 ASAP1 ALDH1A1 SRGAP1 ARID1B DNAH14 CDH12 PRKCE BABAM2 RPL36 IGF2BP2 TEAD1 RPS29 CSMD3 FTL PHF14 ANKRD28

Gene list: Acetazolamide_A-427
Acetazolamide perturbation in A-427 cell line (Tahoe Therapeutics)
